Silenced gene: CYB561D1
Species: Homo sapiens
Database: CM4AI KOLF21J CRISPRi Gene Perturbation Atlas, Harmonizome

Up-regulated genes (221):
ABCA4, ACTR3B, AKAP3, ALB, ALLC, ANGPTL5, ANKRD22, ANKS4B, ARL13A, ASB4, ATP2B3, BBLN, BHMT2, BIRC2, BMP5, BTBD16, BTC, BTN1A1, C18orf63, C2CD4A, C2orf80, C3AR1, C8orf48, C9orf43, CA6,
CCDC42, CCR4, CD14, CEACAM20, CENPQ, CFAP45, CFAP54, CHRFAM7A, CIBAR2, CIMIP2C, CKAP4, CLCF1, COL6A5, COPS8, COPS9, COPZ2, CPA2, CRYBA1, CRYGA, CSTA, CWH43, CYP2C19, CYP2E1, CYSLTR1, CYSRT1,
DALRD3, DAO, DAW1, DBX2, DDB2, DEFB1, DLX2, DNAJC22, DSTN, EFHD1, EFNA4, EGR2, ELOVL2, ERLN, F13B, FAIM2, FAM9B, FGF17, FHL3, FOSB, FOXE3, FOXP2, FUT5, GDPD5, GFAP,
GFOD2, GFRA3, GLP2R, GPBAR1, GPR150, GPR85, GRAPL, GUCA1C, H2AC20, HARS1, HELZ, HHIPL2, HHLA2, HNF1B, HRH1, HSPB7, HUS1B, ICOSLG, IFIT2, IL18R1, IL2RA, IL32, IMPA1, INHBC, ISLR,
IZUMO1R, KCNS1, KLK15, KRT222, LEFTY1, LHFPL7, LOC124903372, LRCOL1, LRRC8A, LRRFIP1, LTB, LY6H, MAGED4, MASTL, MCHR2, MGAM2, MMP1, MOV10L1, MROH6, MRPL52, MS4A13, MT1A, MYLK2, NANS, NAPSA,
NDC1, NHLRC1, NHLRC4, NLRP2, NLRP9, NOX1, NPR3, NUP42, ODAPH, OR13A1, OR2AG2, OR2L2, PAX7, PCDHA7, PCDHAC1, PCDHB6, PCDHGA3, PDCD6IP, PDK4, PIGZ, PKIG, PLA1A, PLA2G12B, PLCH2, PMP2,
POU3F3, PPP1R2B, PRH1, PRMT2, PRR4, PSIP1, PTK6, PTPRN, RAB44, RBBP9, REC114, RFWD3, RGS4, RIT1, RIT2, RNASE11, RNF135, RP1, RPL17, RPP40, RPS18, RPS25, RSPO3, S100A7, SAA4,
SCNN1G, SCRT2, SEC61A1, SERPINI2, SERTM2, SKA3, SLC16A10, SLC39A5, SLC4A11, SLC6A20, SLCO2B1, SQOR, SRC, STUB1, STX8, TAF1A, TAL2, TBC1D22A, TBX15, TBX22, TCAIM, TCEA1, TGM7, THBD, TLL2,
TLR5, TMEM132D, TMIGD3, TMPRSS11A, TMPRSS6, TNFRSF13B, TNFRSF17, TOX, TUBE1, TXLNG, UCN3, UGT2B4, UQCRC2, USH1G, UTS2, VCAN, VWA5B1, WDR5B, WDR87, ZNF467, ZNF843
